Idoxuridine_NCI-H1573
Homo sapiens, Harmonizome dataset Tahoe Therapeutics Tahoe 100M Perturbation Atlas

Idoxuridine perturbation in NCI-H1573 cell line (Tahoe Therapeutics)

Set type: drug perturbation
Association: gene-drug perturbation associations by differential expression of gene following drug perturbation
Measurement: gene expression by RNA-seq

Increased expression (100):
TXNRD1 ERO1A LMO7 ASPH LAMC2 LDHA PGK1 PKM ENO1 CEACAM6 NAMPT UBC AHNAK CYP24A1 YWHAZ DSCAM GPRC5A RAB27B PCBP2 CAV1 SPAG9 PABPC1 LAMA4 PRRC2C SOD2
ERRFI1 CEACAM5 DSPP FAM13A TOP1 RICTOR SEMA3C NDRG1 PTGS2 BZW1 STC1 ITGB1 SEC31A CXCL8 PTMA LAMB3 KRT18 P4HA1 ANXA2 MYL12A CANX ZC3H11A ACTG1 TES ATP2B1
OSMR H1-0 GSK3B CD55 CPE HDLBP TPD52 CTNNA1 USP34 PJA2 LANCL2 OGA JMJD1C MYH9 NGLY1 FHIP1A ACSL3 JAK1 HOOK2 MCL1 RBPJ AKR1C1 MAP3K20 DYNC1H1 SCD
KDM3A S100A10 CTNND1 USP9X GNPDA1 DOCK5 ATP13A3 MACF1 NSUN6 ARRDC3 PTPRM GCLC REL SLC38A1 EIF4A2 UBE2D3 YTHDC1 CES1 RBM39 SMURF1 DDX5 ARHGAP32 HNRNPU ANO6 PATJ

Decreased expression (100):
- MT2A (metallothionein 2A)
- INTS6 (integrator complex subunit 6)
- RPLP1 (ribosomal protein lateral stalk subunit P1)
- RPS3 (ribosomal protein S3)
- RPS12 (ribosomal protein S12)
- RPS27 (ribosomal protein S27)
- S100P (S100 calcium binding protein P)
- RPL37A (ribosomal protein L37a)
- RPS25 (ribosomal protein S25)
- RPS17 (ribosomal protein S17)
- RPS19 (ribosomal protein S19)
- RPL36 (ribosomal protein L36)
- RPL35A (ribosomal protein L35a)
- HOMER1 (homer scaffold protein 1)
- CDK2AP2 (cyclin dependent kinase 2 associated protein 2)
- CEMIP (cell migration inducing hyaluronidase 1)
- RPLP2 (ribosomal protein lateral stalk subunit P2)
- RPS23 (ribosomal protein S23)
- LRRC23 (leucine rich repeat containing 23)
- KRT86 (keratin 86)
- RPS6 (ribosomal protein S6)
- ZSWIM6 (zinc finger SWIM-type containing 6)
- RACK1 (receptor for activated C kinase 1)
- SLC9A1 (solute carrier family 9 member A1)
- RPS8 (ribosomal protein S8)
- POLR2A (RNA polymerase II subunit A)
- RPS29 (ribosomal protein S29)
- RPL31 (ribosomal protein L31)
- CATSPERB (catsper channel auxiliary subunit beta)
- ANKRD37 (ankyrin repeat domain 37)
- RPL17-C18orf32 (RPL17-C18orf32 readthrough)
- ARMH4 (armadillo like helical domain containing 4)
- FTL (ferritin light chain)
- RPL34 (ribosomal protein L34)
- RPL32 (ribosomal protein L32)
- RPS20 (ribosomal protein S20)
- RPL5 (ribosomal protein L5)
- GUK1 (guanylate kinase 1)
- KDM3B (lysine demethylase 3B)
- RPL28 (ribosomal protein L28)
- RPS10 (ribosomal protein S10)
- SMOC1 (SPARC related modular calcium binding 1)
- GBE1 (1,4-alpha-glucan branching enzyme 1)
- IMMP2L (inner mitochondrial membrane peptidase subunit 2)
- EEF1D (eukaryotic translation elongation factor 1 delta)
- RPL12 (ribosomal protein L12)
- FAU (FAU ubiquitin like and ribosomal protein S30 fusion)
- IRS2 (insulin receptor substrate 2)
- LRP12 (LDL receptor related protein 12)
- WDPCP (WD repeat containing planar cell polarity effector)
- TIAM2 (TIAM Rac1 associated GEF 2)
- DISC1 (DISC1 scaffold protein)
- PER3 (period circadian regulator 3)
- RAD51B (RAD51 paralog B)
- AEBP2 (AE binding protein 2)
- NACA (nascent polypeptide associated complex subunit alpha)
- SERTAD2 (SERTA domain containing 2)
- RPL13A (ribosomal protein L13a)
- RPL23 (ribosomal protein L23)
- CCSER1 (coiled-coil serine rich protein 1)
- MTHFD1L (methylenetetrahydrofolate dehydrogenase (NADP+ dependent) 1 like)
- RPS16 (ribosomal protein S16)
- TMEM184B (transmembrane protein 184B)
- WNT2B (Wnt family member 2B)
- PPP1R13B (protein phosphatase 1 regulatory subunit 13B)
- GTF2B (general transcription factor IIB)
- BANP (BTG3 associated nuclear protein)
- ERN1 (endoplasmic reticulum to nucleus signaling 1)
- MGRN1 (mahogunin ring finger 1)
- CFAP96 (cilia and flagella associated protein 96)
- SRP19 (signal recognition particle 19)
- MTHFD2L (methylenetetrahydrofolate dehydrogenase (NADP+ dependent) 2 like)
- CSGALNACT1 (chondroitin sulfate N-acetylgalactosaminyltransferase 1)
- PLOD2 (procollagen-lysine,2-oxoglutarate 5-dioxygenase 2)
- CDR2 (cerebellar degeneration related protein 2)
- FANK1 (fibronectin type III and ankyrin repeat domains 1)
- UBA52 (ubiquitin A-52 residue ribosomal protein fusion product 1)
- MTERF1 (mitochondrial transcription termination factor 1)
- TRIM72 (tripartite motif containing 72)
- BCL2L11 (BCL2 like 11)
- HLCS (holocarboxylase synthetase)
- TMTC2 (transmembrane O-mannosyltransferase targeting cadherins 2)
- ERI2 (ERI1 exoribonuclease family member 2)
- PTPN6 (protein tyrosine phosphatase non-receptor type 6)
- PLSCR2 (phospholipid scramblase 2)
- SHB (SH2 domain containing adaptor protein B)
- LGMN (legumain)
- RPL19 (ribosomal protein L19)
- NSMCE2 (NSE2 SUMO ligase component of SMC5/6 complex)
- RPS13 (ribosomal protein S13)
- IFRD1 (interferon related developmental regulator 1)
- PTPRD (protein tyrosine phosphatase receptor type D)
- MIPOL1 (mirror-image polydactyly 1)
- RPL11 (ribosomal protein L11)
- PEAK1 (pseudopodium enriched atypical kinase 1)
- TRAM1 (translocation associated membrane protein 1)
- DNASE1 (deoxyribonuclease 1)
- MICU1 (mitochondrial calcium uptake 1)
- PPP1R10 (protein phosphatase 1 regulatory subunit 10)
- QTMAN (queuosine-tRNA mannosyltransferase)
